Organism: Homo sapiens
Source: Harmonizome dataset Tahoe Therapeutics Tahoe 100M Perturbation Atlas
Set type: drug perturbation
Association: gene-drug perturbation associations by differential expression of gene following drug perturbation
Measurement: gene expression by RNA-seq

Increased expression (100):
- GOLGB1 (golgin B1)
- TBC1D22A (TBC1 domain family member 22A)
- VEGFA (vascular endothelial growth factor A)
- BCLAF1 (BCL2 associated transcription factor 1)
- CCNL1 (cyclin L1)
- ZMYND8 (zinc finger MYND-type containing 8)
- MAML2 (mastermind like transcriptional coactivator 2)
- INTS6 (integrator complex subunit 6)
- SRRM2 (serine/arginine repetitive matrix 2)
- DSPP (dentin sialophosphoprotein)
- UBN2 (ubinuclein 2)
- PDXDC1 (pyridoxal dependent decarboxylase domain containing 1)
- P4HB (prolyl 4-hydroxylase subunit beta)
- CYP3A5 (cytochrome P450 family 3 subfamily A member 5)
- TMED2 (transmembrane p24 trafficking protein 2)
- SYNE2 (spectrin repeat containing nuclear envelope protein 2)
- TMF1 (TATA element modulatory factor 1)
- SQSTM1 (sequestosome 1)
- HNRNPA1 (heterogeneous nuclear ribonucleoprotein A1)
- TSHZ2 (teashirt zinc finger homeobox 2)
- BIRC3 (baculoviral IAP repeat containing 3)
- B2M (beta-2-microglobulin)
- ERBB3 (erb-b2 receptor tyrosine kinase 3)
- FOS (Fos proto-oncogene, AP-1 transcription factor subunit)
- PPP1R15A (protein phosphatase 1 regulatory subunit 15A)
- CDHR2 (cadherin related family member 2)
- FNDC3B (fibronectin type III domain containing 3B)
- DST (dystonin)
- GBE1 (1,4-alpha-glucan branching enzyme 1)
- CTNND1 (catenin delta 1)
- ZNF609 (zinc finger protein 609)
- GNPDA1 (glucosamine-6-phosphate deaminase 1)
- DNAJC15 (DnaJ heat shock protein family (Hsp40) member C15)
- SPAG9 (sperm associated antigen 9)
- OGA (O-GlcNAcase)
- SAMD4A (sterile alpha motif domain containing 4A)
- BRD2 (bromodomain containing 2)
- SEC31A (SEC31 homolog A, COPII component)
- COPG1 (coat protein complex I subunit gamma 1)
- STYXL2 (serine/threonine/tyrosine interacting like 2)
- TMC5 (transmembrane channel like 5)
- RPL21 (ribosomal protein L21)
- MCL1 (MCL1 apoptosis regulator, BCL2 family member)
- IGFBP3 (insulin like growth factor binding protein 3)
- CRIM1 (cysteine rich transmembrane BMP regulator 1)
- CPNE4 (copine 4)
- TPM3 (tropomyosin 3)
- SPTY2D1 (SPT2 chromatin protein domain containing 1)
- BSDC1 (BSD domain containing 1)
- RPL7 (ribosomal protein L7)
- SEC61A1 (SEC61 translocon subunit alpha 1)
- PPP1R12B (protein phosphatase 1 regulatory subunit 12B)
- TAOK3 (TAO kinase 3)
- DSCAM (DS cell adhesion molecule)
- ZNF148 (zinc finger protein 148)
- CHD3 (chromodomain helicase DNA binding protein 3)
- CNBP (CCHC-type zinc finger nucleic acid binding protein)
- XDH (xanthine dehydrogenase)
- SFTPA2 (surfactant protein A2)
- SYNCRIP (synaptotagmin binding cytoplasmic RNA interacting protein)
- LCORL (ligand dependent nuclear receptor corepressor like)
- MYH9 (myosin heavy chain 9)
- CFAP44 (cilia and flagella associated protein 44)
- ZNF841 (zinc finger protein 841)
- EIF4A2 (eukaryotic translation initiation factor 4A2)
- SEC16A (SEC16 homolog A, endoplasmic reticulum export factor)
- HYOU1 (hypoxia up-regulated 1)
- PMM2 (phosphomannomutase 2)
- CYSTM1 (cysteine rich transmembrane module containing 1)
- HUWE1 (HECT, UBA and WWE domain containing E3 ubiquitin protein ligase 1)
- PCBP2 (poly(rC) binding protein 2)
- MAML3 (mastermind like transcriptional coactivator 3)
- PGM3 (phosphoglucomutase 3)
- HDLBP (high density lipoprotein binding protein)
- LDLRAD4 (low density lipoprotein receptor class A domain containing 4)
- IRS2 (insulin receptor substrate 2)
- FOSL2 (FOS like 2, AP-1 transcription factor subunit)
- PRRC2C (proline rich coiled-coil 2C)
- SLK (STE20 like kinase)
- ACIN1 (apoptotic chromatin condensation inducer 1)
- SOD2 (superoxide dismutase 2)
- ACBD3 (acyl-CoA binding domain containing 3)
- DDX42 (DEAD-box helicase 42)
- ALPK1 (alpha kinase 1)
- RERE (arginine-glutamic acid dipeptide repeats)
- ITGA6 (integrin subunit alpha 6)
- BABAM2 (BRISC and BRCA1 A complex member 2)
- LIMA1 (LIM domain and actin binding 1)
- SAA2-SAA4 (SAA2-SAA4 readthrough)
- RPS17 (ribosomal protein S17)
- NBR1 (NBR1 autophagy cargo receptor)
- MBTD1 (mbt domain containing 1)
- ESYT2 (extended synaptotagmin 2)
- HUNK (hormonally up-regulated Neu-associated kinase)
- HELZ (helicase with zinc finger)
- PDXK (pyridoxal kinase)
- KIF16B (kinesin family member 16B)
- FAM13A (family with sequence similarity 13 member A)
- AFF1 (ALF transcription elongation factor 1)
- BICRAL (BICRA like chromatin remodeling complex associated protein)

Decreased expression (100):
- LCN2 (lipocalin 2)
- RUNX1 (RUNX family transcription factor 1)
- NDRG1 (N-myc downstream regulated 1)
- GAPDH (glyceraldehyde-3-phosphate dehydrogenase)
- SNTB1 (syntrophin beta 1)
- HSPA5 (heat shock protein family A (Hsp70) member 5)
- EXT1 (exostosin glycosyltransferase 1)
- ANXA2 (annexin A2)
- IFI6 (interferon alpha inducible protein 6)
- SLC12A2 (solute carrier family 12 member 2)
- TPT1 (tumor protein, translationally-controlled 1)
- RNF43 (ring finger protein 43)
- CHST11 (carbohydrate sulfotransferase 11)
- VCL (vinculin)
- PERP (p53 apoptosis effector related to PMP22)
- H1-0 (H1.0 linker histone)
- RHOBTB3 (Rho related BTB domain containing 3)
- SCD (stearoyl-CoA desaturase)
- SPTBN1 (spectrin beta, non-erythrocytic 1)
- YWHAZ (tyrosine 3-monooxygenase/tryptophan 5-monooxygenase activation protein zeta)
- PARP4 (poly(ADP-ribose) polymerase family member 4)
- B4GALT5 (beta-1,4-galactosyltransferase 5)
- GPRC5A (G protein-coupled receptor class C group 5 member A)
- ANKRD10 (ankyrin repeat domain 10)
- PABPC1 (poly(A) binding protein cytoplasmic 1)
- NF1 (neurofibromin 1)
- PDIA3 (protein disulfide isomerase family A member 3)
- SAMD12 (sterile alpha motif domain containing 12)
- ARHGAP5 (Rho GTPase activating protein 5)
- PAN3 (poly(A) specific ribonuclease subunit PAN3)
- STS (steroid sulfatase)
- XAF1 (XIAP associated factor 1)
- STAT1 (signal transducer and activator of transcription 1)
- STK24 (serine/threonine kinase 24)
- ATP11A (ATPase phospholipid transporting 11A)
- DENND4C (DENN domain containing 4C)
- TXNRD1 (thioredoxin reductase 1)
- RAB11FIP1 (RAB11 family interacting protein 1)
- GCLC (glutamate-cysteine ligase catalytic subunit)
- PGK1 (phosphoglycerate kinase 1)
- EPCAM (epithelial cell adhesion molecule)
- MX2 (MX dynamin like GTPase 2)
- TNRC6B (trinucleotide repeat containing adaptor 6B)
- ANXA4 (annexin A4)
- SERINC5 (serine incorporator 5)
- FOXP1 (forkhead box P1)
- TNFRSF21 (TNF receptor superfamily member 21)
- DLG1 (discs large MAGUK scaffold protein 1)
- TRIP12 (thyroid hormone receptor interactor 12)
- ELF3 (E74 like ETS transcription factor 3)
- ACTN4 (actinin alpha 4)
- LRBA (LPS responsive beige-like anchor protein)
- CLYBL (citramalyl-CoA lyase)
- SPATS2L (spermatogenesis associated serine rich 2 like)
- TXNIP (thioredoxin interacting protein)
- EPHB2 (EPH receptor B2)
- RPS24 (ribosomal protein S24)
- UBL3 (ubiquitin like 3)
- PLSCR1 (phospholipid scramblase 1)
- RRBP1 (ribosome binding protein 1)
- TJP1 (tight junction protein 1)
- ERBIN (erbb2 interacting protein)
- ERRFI1 (ERBB receptor feedback inhibitor 1)
- SPATA13 (spermatogenesis associated 13)
- MGAT5 (alpha-1,6-mannosylglycoprotein 6-beta-N-acetylglucosaminyltransferase)
- LRCH1 (leucine rich repeats and calponin homology domain containing 1)
- EPSTI1 (epithelial stromal interaction 1)
- EHF (ETS homologous factor)
- APP (amyloid beta precursor protein)
- FHL2 (four and a half LIM domains 2)
- PCCA (propionyl-CoA carboxylase subunit alpha)
- KLF5 (KLF transcription factor 5)
- LNX2 (ligand of numb-protein X 2)
- TMEM62 (transmembrane protein 62)
- ASH1L (ASH1 like histone lysine methyltransferase)
- NCOA3 (nuclear receptor coactivator 3)
- KLF6 (KLF transcription factor 6)
- HMGB1 (high mobility group box 1)
- UBR2 (ubiquitin protein ligase E3 component n-recognin 2)
- PTMA (prothymosin alpha)
- SPG11 (SPG11 vesicle trafficking associated, spatacsin)
- PATJ (PATJ crumbs cell polarity complex component)
- ARHGAP26 (Rho GTPase activating protein 26)
- RAD21 (RAD21 cohesin complex component)
- ITM2B (integral membrane protein 2B)
- NUP214 (nucleoporin 214)
- ITFG1 (integrin alpha FG-GAP repeat containing 1)
- RHPN2 (rhophilin Rho GTPase binding protein 2)
- MUC13 (mucin 13, cell surface associated)
- CMPK1 (cytidine/uridine monophosphate kinase 1)
- SLC38A1 (solute carrier family 38 member 1)
- GNAQ (G protein subunit alpha q)
- PARP8 (poly(ADP-ribose) polymerase family member 8)
- NCOA7 (nuclear receptor coactivator 7)
- HLA-B (major histocompatibility complex, class I, B)
- GSE1 (Gse1 coiled-coil protein)
- ZNFX1 (zinc finger NFX1-type containing 1)
- ARL15 (ARF like GTPase 15)
- AOPEP (aminopeptidase O (putative))
- ATP9A (ATPase phospholipid transporting 9A)

Gene set: Lucanthone_COLO 205
Lucanthone perturbation in COLO 205 cell line (Tahoe Therapeutics)
